Gene list: LJP006 HT29 24H-HG-5-88-01-10
Species: Homo sapiens
Database: Enrichr library LINCS L1000 Chem Pert
Set type: genes differentially expressed after treatment with a drug or compound
Resource: https://clue.io/

Up-regulated or higher (83):
- ABCC3 (ATP binding cassette subfamily C member 3)
- ABLIM1 (actin binding LIM protein 1)
- ADGRF5 (adhesion G protein-coupled receptor F5)
- AGR2 (anterior gradient 2, protein disulphide isomerase family member)
- ALDH1A1 (aldehyde dehydrogenase 1 family member A1)
- AMIGO2 (adhesion molecule with Ig like domain 2)
- ANXA1 (annexin A1)
- ANXA4 (annexin A4)
- ATP9A (ATPase phospholipid transporting 9A)
- CAMK2N1 (calcium/calmodulin dependent protein kinase II inhibitor 1)
- CAP2 (cyclase associated actin cytoskeleton regulatory protein 2)
- CAPG (capping actin protein, gelsolin like)
- CCDC92 (coiled-coil domain containing 92)
- CCN2 (cellular communication network factor 2)
- CCNG1 (cyclin G1)
- CCNG2 (cyclin G2)
- CELF2 (CUGBP Elav-like family member 2)
- CRIP1 (cysteine rich protein 1)
- CX3CL1 (C-X3-C motif chemokine ligand 1)
- CXADR (CXADR cell adhesion molecule)
- CXCR4 (C-X-C motif chemokine receptor 4)
- DAB2 (DAB adaptor protein 2)
- DYNLT3 (dynein light chain Tctex-type 3)
- EDN1 (endothelin 1)
- ENPP1 (ectonucleotide pyrophosphatase/phosphodiesterase 1)
- ERBB2 (erb-b2 receptor tyrosine kinase 2)
- ERBB3 (erb-b2 receptor tyrosine kinase 3)
- F13A1 (coagulation factor XIII A chain)
- FCGBP (Fc gamma binding protein)
- FGF9 (fibroblast growth factor 9)
- FHL1 (four and a half LIM domains 1)
- GNB5 (G protein subunit beta 5)
- GOLGA8H (golgin A8 family member H)
- GPX3 (glutathione peroxidase 3)
- GSN (gelsolin)
- HCP5 (HLA complex P5)
- HLA-E (major histocompatibility complex, class I, E)
- HLA-F (major histocompatibility complex, class I, F)
- HOMER2 (homer scaffold protein 2)
- HSD17B11 (hydroxysteroid 17-beta dehydrogenase 11)
- IDS (iduronate 2-sulfatase)
- IFIT3 (interferon induced protein with tetratricopeptide repeats 3)
- KRT7 (keratin 7)
- MAOA (monoamine oxidase A)
- MAP7 (microtubule associated protein 7)
- MET (MET proto-oncogene, receptor tyrosine kinase)
- MMP7 (matrix metallopeptidase 7)
- MVP (major vault protein)
- MXRA7 (matrix remodeling associated 7)
- NEDD9 (neural precursor cell expressed, developmentally down-regulated 9)
- NME4 (NME/NM23 nucleoside diphosphate kinase 4)
- NUPR1 (nuclear protein 1, transcriptional regulator)
- ORAI3 (ORAI calcium release-activated calcium modulator 3)
- PHYH (phytanoyl-CoA 2-hydroxylase)
- PROM1 (prominin 1)
- PROS1 (protein S)
- PSMB8 (proteasome 20S subunit beta 8)
- PXDC1 (PX domain containing 1)
- RAP1GAP (RAP1 GTPase activating protein)
- RNASE1 (ribonuclease A family member 1, pancreatic)
- RNF128 (ring finger protein 128)
- RPL27A (ribosomal protein L27a)
- RPL38 (ribosomal protein L38)
- RPS11 (ribosomal protein S11)
- S100A11 (S100 calcium binding protein A11)
- SAMD4A (sterile alpha motif domain containing 4A)
- SLC2A10 (solute carrier family 2 member 10)
- SLPI (secretory leukocyte peptidase inhibitor)
- SMAD3 (SMAD family member 3)
- SORBS3 (sorbin and SH3 domain containing 3)
- ST3GAL5 (ST3 beta-galactoside alpha-2,3-sialyltransferase 5)
- TFPI (tissue factor pathway inhibitor)
- TGFBI (transforming growth factor beta induced)
- TIPARP (TCDD inducible poly(ADP-ribose) polymerase)
- TNFSF10 (TNF superfamily member 10)
- TPP1 (tripeptidyl peptidase 1)
- TSPAN8 (tetraspanin 8)
- VAT1 (vesicle amine transport 1)
- VDAC1 (voltage dependent anion channel 1)
- VIM (vimentin)
- WDTC1 (WD and tetratricopeptide repeats 1)
- WFDC2 (WAP four-disulfide core domain 2)
- YPEL5 (yippee like 5)

Down-regulated or lower (72):
ADA2, ATF5, AURKA, BCAT1, BIRC5, CAST, CCDC86, CCNA2, CDC25A, CDC6, CEACAM7, CENPU, CHEK2, CHST2, CRISPLD2, CYCS, DBF4, DPH2, DTL, EDEM1, EIF4EBP1, FABP5, FEN1, FOSL1, FST,
FXYD6, FZD10, GAL, GCH1, GEM, GINS2, HMGN3, HSPA1A, IGFBP5, IGKC, IGL, IL13RA2, IL1RN, JCHAIN, LEF1, LMNB2, LUM, MAFB, MAL, MELK, MRPL20, ODC1, PBX3, PEG10, PHLDA1,
PLK1, PMM2, POLE2, PPAT, PRKAR2B, PRPF4, RAD23B, RFC2, RFC3, RRM2, S100A2, SLC7A5, SPON1, SRM, SULF1, SYNCRIP, TFRC, TMEM158, TMT1A, TSPAN4, UBE2C, ZW10
